Organism: Mus musculus
Source: Enrichr library RummaGEO DrugPerturbations 2025
Set type: genes differentially expressed after treatment with a drug or compound
Resource: https://rummageo.com/

Up-regulated or higher (10):
- Aif1 (allograft inflammatory factor 1)
- Baiap2l1 (BAI1-associated protein 2-like 1)
- Cacng6 (calcium channel, voltage-dependent, gamma subunit 6)
- Dnah8 (dynein, axonemal, heavy chain 8)
- Glo1 (glyoxalase 1)
- Magohb (mago homolog B, exon junction complex core component)
- Mmut (methylmalonyl-Coenzyme A mutase)
- Msh5 (mutS homolog 5)
- Rdh13 (retinol dehydrogenase 13 (all-trans and 9-cis))
- Tnk1 (tyrosine kinase, non-receptor, 1)

Down-regulated or lower (9):
Penk Abhd14a Ehd3 Gpnmb Eps8l1 Fam234b Mrpl3 Oscar Rps18

Gene list: GSE200189,GSE200255 0 V 4 COCAINE MOUSE
Study: GSE200189, GSE200255
